# SULT2A1

Organism: Homo sapiens
Source: CM4AI KOLF21J CRISPRi Gene Perturbation Atlas, Harmonizome

Up-regulated genes (218):
ABCA8, ABCB11, ABCC3, ABCD2, ABHD16B, ADAM18, ADAM29, AIDA, AKAIN1, ANKRD9, ANO4, AP1AR, AQP7, ARG1, ARHGAP18, ATXN7L2, AWAT1, BMP8B, BOC, BRSK2, C6orf118, CAPNS2, CARNS1, CBX8, CCDC13,
CCDC154, CD33, CDC23, CDH19, CEP72, CFAP184, CFAP65, CFAP73, CIB4, CLDN5, CLIP2, CLNK, CNR2, CPA2, CPA3, CPSF4L, CREB3L3, CRHR1, CWH43, CYP7A1, CYSLTR1, DAP, DAPP1, DCPH1, DDX53,
DHRS4, DHRS7C, DNAH2, DOHH, DPPA3, DRICH1, DYNLRB2, DYTN, EMILIN2, ENTHD1, FADS6, FBXL18, FOXR1, FPR2, FRMD6, GABRR1, GAPDHS, GATA3, GCNT3, GHRL, GIGYF2, GIPC3, GJA10, GLB1L3, GNAT3,
GNGT2, GOLGA8K, GPD1, GPR33, GREP1, GRN, GUCY1A2, H2AC19, H4C14, HCRT, HDAC5, HGS, HIC1, HMGCLL1, HMGXB3, ICAM2, IHO1, IL12A, IL1R2, IL2RA, IL33, IL5, ITGBL1, KCNV1, KLF17,
KLHDC1, KLHL30, KRI1, KRT15, LGALS2, LHFPL7, LIPH, LMBR1L, LOC124903372, LRRC34, LRRC36, LRRC49, LRRK2, LSMEM1, LY6L, LYL1, MAL, MAPRE1, MCMDC2, MFF, MS4A4E, MS4A6E, MTERF4, MUCL3, MYCT1,
MYH15, NANOS1, NAT16, NCF1, NDUFAF1, NHS, NLRP3, NPIPB8, NR1H4, NTM, NUTM2D, NUTM2F, OLFM4, OOSP2, OPN4, OR2AT4, OR4D9, OVCH1, P2RY2, PACS2, PAK4, PAPPA2, PARP3, PCDHA4, PCDHGB2,
PHKA1, PIK3CG, PIP, PLA2G5, PLCZ1, PNLDC1, PNMA8B, POLR1A, PRR22, PRSS33, PTGDR, PTGDR2, PTPN20, PTPN7, RAB6D, RFX3, RTL5, SERPINA12, SGCA, SHE, SIRT2, SKOR1, SLC16A11, SLC22A10, SLC22A16,
SLC39A4, SLC6A4, SLCO2B1, SPATS1, SPDEF, SPMAP1, SRGN, SST, ST6GAL1, SULT1A2, SYNE3, SYNPR, SYT10, TAFA2, THSD1, TMC8, TMEM175, TMEM31, TNFSF13, TOGARAM2, TPPP, TREX2, TRIM67, TRPM8, TSPYL2,
TTC27, TWIST1, TXLNA, UGT2A1, UGT2B7, UNC13C, USP38, UTS2B, WDR90, WNT11, YAF2, ZBTB4, ZC2HC1B, ZDHHC1, ZIC4, ZIM3, ZNF19, ZNF737
